LJP006 PC3 24H-QL-X-138-10
Homo sapiens, Enrichr library LINCS L1000 Chem Pert

Set type: genes differentially expressed after treatment with a drug or compound
Resource: https://clue.io/

Up-regulated or higher (186):
ACBD3, AHNAK, AMOTL2, ANKRD12, ARAP2, ARFGEF1, ARID4B, ARL4C, ATF1, ATF3, ATP6V1D, AUTS2, BAMBI, BAZ2B, BIRC2, BRD2, CASC3, CBLB, CCDC28A, CCDC85B, CCND2, CD55, CDH1, CDK6, CDK7,
CDKN1B, CEBPB, CELF2, CEP68, CHD1, CHD9, CHI3L1, CIRBP, COPS2, CSGALNACT2, CSNK1D, DDIT3, DDX10, DDX21, DLX2, DNAJB9, DNAJC6, DPH2, DSP, DST, DYRK3, EFNA1, EGFR, EIF4A2, EIF5,
ELL2, EPCAM, ERBB4, FEM1B, FNTA, FOSL2, FOXO3, FOXO4, FXYD2, FZD7, GABARAPL1, GADD45B, GALC, GAS6, GATA3, GNAQ, GNAS, GNPDA1, H1-2, H2AC11, H2AC25, H2AC6, H2AC8, H2BC21, HBP1,
HECA, HERPUD1, HES1, HMOX1, ID1, ID4, IGF1R, IQGAP1, IRS2, JMJD1C, KAT6A, KAT6B, KDM5B, KIDINS220, KIF1B, KLF10, KLF11, KLF6, KLF7, KLHL24, KMT5B, KRAS, KYNU, LGALS3, LXN,
MAFF, MARCHF6, MCL1, MDFIC, MED13, MED13L, MFAP5, MSLN, MYC, N4BP2L2, NPC1, NR1D2, NR3C1, NR4A2, NR4A3, PDE4D, PDHX, PDPK1, PDZK1IP1, PEG3, PELI2, PER2, PHF3, POMZP3, PPIG,
PPP1R15A, PRPF40A, PTGS2, PTP4A1, PUM1, RAB3GAP2, RAPGEF2, RASGRP1, RB1CC1, RBKS, RGCC, RIOK3, RNMT, RPL36, RRAGD, RRAS2, RYBP, S100A8, SAT1, SCAF8, SCRN1, SERINC1, SIAH1, SIK1, SIRT1,
SLC16A6, SLC31A2, SLC38A1, SLC38A2, SLK, SMAD7, SNAI2, SNHG32, SOX9, SQSTM1, SRSF6, SRSF7, STAG2, TBC1D15, TBX3, TGIF1, TIPARP, TJP1, TKTL1, TNPO1, TOMM20, TRD, TRDV3, TTC17, TUG1,
TXNIP, UBXN7, UTP25, WEE1, YRDC, YTHDC1, ZFAND5, ZFP36, ZNF292, ZNF91, ZSCAN18

Down-regulated or lower (148):
- ACLY (ATP citrate lyase)
- ACOT7 (acyl-CoA thioesterase 7)
- AEBP1 (AE binding protein 1)
- AIM2 (absent in melanoma 2)
- AKAP12 (A-kinase anchoring protein 12)
- ALB (albumin)
- ALDH1A3 (aldehyde dehydrogenase 1 family member A3)
- ALOX5AP (arachidonate 5-lipoxygenase activating protein)
- ANKRD10 (ankyrin repeat domain 10)
- APOD (apolipoprotein D)
- APOH (apolipoprotein H)
- ATP6V0E2 (ATPase H+ transporting V0 subunit e2)
- B3GNT1
- BAG3 (BAG cochaperone 3)
- BDH1 (3-hydroxybutyrate dehydrogenase 1)
- BNIP3 (BCL2 interacting protein 3)
- CACYBP (calcyclin binding protein)
- CAT (catalase)
- CBS (cystathionine beta-synthase)
- CEACAM1 (CEA cell adhesion molecule 1)
- CEACAM5 (CEA cell adhesion molecule 5)
- CFH (complement factor H)
- CFI (complement factor I)
- CHST15 (carbohydrate sulfotransferase 15)
- COCH (cochlin)
- COL1A2 (collagen type I alpha 2 chain)
- COL4A5 (collagen type IV alpha 5 chain)
- CRYZ (crystallin zeta)
- CSTA (cystatin A)
- CXCL8 (C-X-C motif chemokine ligand 8)
- CYB5A (cytochrome b5 type A)
- CYP4B1 (cytochrome P450 family 4 subfamily B member 1)
- DBI (diazepam binding inhibitor, acyl-CoA binding protein)
- DDIT4 (DNA damage inducible transcript 4)
- DEFB1 (defensin beta 1)
- DHCR24 (24-dehydrocholesterol reductase)
- DHCR7 (7-dehydrocholesterol reductase)
- DNAJA1 (DnaJ heat shock protein family (Hsp40) member A1)
- DNAJB6 (DnaJ heat shock protein family (Hsp40) member B6)
- DNAJC10 (DnaJ heat shock protein family (Hsp40) member C10)
- DNM1 (dynamin 1)
- DPYSL2 (dihydropyrimidinase like 2)
- DPYSL3 (dihydropyrimidinase like 3)
- EGLN3 (egl-9 family hypoxia inducible factor 3)
- EMP2 (epithelial membrane protein 2)
- EREG (epiregulin)
- FABP1 (fatty acid binding protein 1)
- FADS1 (fatty acid desaturase 1)
- FAH (fumarylacetoacetate hydrolase)
- FAM162A (family with sequence similarity 162 member A)
- FASN (fatty acid synthase)
- FDFT1 (farnesyl-diphosphate farnesyltransferase 1)
- FGFR4 (fibroblast growth factor receptor 4)
- FSTL1 (follistatin like 1)
- G0S2 (G0/G1 switch 2)
- GALNT12 (polypeptide N-acetylgalactosaminyltransferase 12)
- GBP1 (guanylate binding protein 1)
- GINS2 (GINS complex subunit 2)
- GNB5 (G protein subunit beta 5)
- GPD1L (glycerol-3-phosphate dehydrogenase 1 like)
- GSTM3 (glutathione S-transferase mu 3)
- HADH (hydroxyacyl-CoA dehydrogenase)
- HGD (homogentisate 1,2-dioxygenase)
- HMGCS1 (3-hydroxy-3-methylglutaryl-CoA synthase 1)
- HOXB2 (homeobox B2)
- HOXB7 (homeobox B7)
- HPGD (15-hydroxyprostaglandin dehydrogenase)
- HS3ST1 (heparan sulfate-glucosamine 3-sulfotransferase 1)
- HSPA1A (heat shock protein family A (Hsp70) member 1A)
- HSPA8 (heat shock protein family A (Hsp70) member 8)
- HSPB1 (heat shock protein family B (small) member 1)
- HSPB8 (heat shock protein family B (small) member 8)
- ICMT (isoprenylcysteine carboxyl methyltransferase)
- IDH1 (isocitrate dehydrogenase (NADP(+)) 1)
- IL1B (interleukin 1 beta)
- LAMB1 (laminin subunit beta 1)
- LAP3 (leucine aminopeptidase 3)
- LAPTM4B (lysosomal protein transmembrane 4 beta)
- LCP1 (lymphocyte cytosolic protein 1)
- LIPA (lipase A, lysosomal acid type)
- LOXL1 (lysyl oxidase like 1)
- LTBP1 (latent transforming growth factor beta binding protein 1)
- MAGEA3 (MAGE family member A3)
- MATN2 (matrilin 2)
- MCAM (melanoma cell adhesion molecule)
- MCM3 (minichromosome maintenance complex component 3)
- MCM5 (minichromosome maintenance complex component 5)
- MCUB (mitochondrial calcium uniporter dominant negative subunit beta)
- MLPH (melanophilin)
- MMP1 (matrix metallopeptidase 1)
- MSMB (microseminoprotein beta)
- MSRB1 (methionine sulfoxide reductase B1)
- MYBL2 (MYB proto-oncogene like 2)
- MYCBP (MYC binding protein)
- NAT1 (N-acetyltransferase 1)
- NES (nestin)
- NNMT (nicotinamide N-methyltransferase)
- OBSL1 (obscurin like cytoskeletal adaptor 1)
- P4HA2 (prolyl 4-hydroxylase subunit alpha 2)
- PARP1 (poly(ADP-ribose) polymerase 1)
- PCGF2 (polycomb group ring finger 2)
- PDIA4 (protein disulfide isomerase family A member 4)
- PGK1 (phosphoglycerate kinase 1)
- PHGDH (phosphoglycerate dehydrogenase)
- PHLDA2 (pleckstrin homology like domain family A member 2)
- PIR (pirin)
- PKM (pyruvate kinase M1/2)
- PLOD1 (procollagen-lysine,2-oxoglutarate 5-dioxygenase 1)
- PLOD2 (procollagen-lysine,2-oxoglutarate 5-dioxygenase 2)
- PPARG (peroxisome proliferator activated receptor gamma)
- PPP1R3C (protein phosphatase 1 regulatory subunit 3C)
- PRKAR2B (protein kinase cAMP-dependent type II regulatory subunit beta)
- PSMB3 (proteasome 20S subunit beta 3)
- PSPH (phosphoserine phosphatase)
- PXDN (peroxidasin)
- PXMP2 (peroxisomal membrane protein 2)
- RAC2 (Rac family small GTPase 2)
- RGS1 (regulator of G protein signaling 1)
- RGS2 (regulator of G protein signaling 2)
- RPS6KA1 (ribosomal protein S6 kinase A1)
- RRM2 (ribonucleotide reductase regulatory subunit M2)
- S100A2 (S100 calcium binding protein A2)
- SCARB1 (scavenger receptor class B member 1)
- SCD (stearoyl-CoA desaturase)
- SDC2 (syndecan 2)
- SEL1L3 (SEL1L family member 3)
- SERPINB3 (serpin family B member 3)
- SFN (stratifin)
- SORD (sorbitol dehydrogenase)
- SPDEF (SAM pointed domain containing ETS transcription factor)
- SPOCK1 (SPARC (osteonectin), cwcv and kazal like domains proteoglycan 1)
- SQLE (squalene epoxidase)
- SRGN (serglycin)
- STEAP3 (STEAP3 metalloreductase)
- STRA13
- STS (steroid sulfatase)
- TF (transferrin)
- TFDP1 (transcription factor Dp-1)
- TMEM14A (transmembrane protein 14A)
- TMEM45A (transmembrane protein 45A)
- TMSB15A (thymosin beta 15A)
- TNFSF10 (TNF superfamily member 10)
- TSEN2 (tRNA splicing endonuclease subunit 2)
- TSPAN6 (tetraspanin 6)
- TUBG1 (tubulin gamma 1)
- TWF2 (twinfilin actin binding protein 2)
- TXNDC9 (thioredoxin domain containing 9)
- WWTR1 (WW domain containing transcription regulator 1)
